Gene set: Doxycycline (monohydrate)_A-172
Species: Homo sapiens
Database: Harmonizome dataset Tahoe Therapeutics Tahoe 100M Perturbation Atlas
Description: Doxycycline (monohydrate) perturbation in A-172 cell line (Tahoe Therapeutics)
Set type: drug perturbation
Association: gene-drug perturbation associations by differential expression of gene following drug perturbation
Measurement: gene expression by RNA-seq

Increased expression (100):
- PODXL (podocalyxin like)
- SPARC (secreted protein acidic and cysteine rich)
- COL5A1 (collagen type V alpha 1 chain)
- TRIO (trio Rho guanine nucleotide exchange factor)
- NAV1 (neuron navigator 1)
- ADAMTS6 (ADAM metallopeptidase with thrombospondin type 1 motif 6)
- DCBLD2 (discoidin, CUB and LCCL domain containing 2)
- PLAT (plasminogen activator, tissue type)
- POTEF (POTE ankyrin domain family member F)
- SUCNR1 (succinate receptor 1)
- CACNA2D3 (calcium voltage-gated channel auxiliary subunit alpha2delta 3)
- MAP1B (microtubule associated protein 1B)
- SLC39A11 (solute carrier family 39 member 11)
- KCNQ5 (potassium voltage-gated channel subfamily Q member 5)
- FN1 (fibronectin 1)
- ANKRD11 (ankyrin repeat domain 11)
- ATP13A3 (ATPase 13A3)
- CDH13 (cadherin 13)
- IGFBP3 (insulin like growth factor binding protein 3)
- DST (dystonin)
- AKT3 (AKT serine/threonine kinase 3)
- NCOR2 (nuclear receptor corepressor 2)
- CYTH3 (cytohesin 3)
- CD59 (CD59 molecule (CD59 blood group))
- MSN (moesin)
- MSI2 (musashi RNA binding protein 2)
- RUNX1 (RUNX family transcription factor 1)
- DIP2C (DIP2 acetate--CoA ligase C (putative))
- ZMIZ1 (zinc finger MIZ-type containing 1)
- TIMP2 (TIMP metallopeptidase inhibitor 2)
- MACF1 (microtubule actin crosslinking factor 1)
- RPS6KA2 (ribosomal protein S6 kinase A2)
- TAGLN2 (transgelin 2)
- ZFAND3 (zinc finger AN1-type containing 3)
- FLNA (filamin A)
- ABI3BP (ABI family member 3 binding protein)
- PBX3 (PBX homeobox 3)
- ADAM19 (ADAM metallopeptidase domain 19)
- EFNA5 (ephrin A5)
- LDLRAD4 (low density lipoprotein receptor class A domain containing 4)
- ADAM9 (ADAM metallopeptidase domain 9)
- PHLDA1 (pleckstrin homology like domain family A member 1)
- FLNB (filamin B)
- ABTB2 (ankyrin repeat and BTB domain containing 2)
- TPM3 (tropomyosin 3)
- HIVEP2 (HIVEP zinc finger 2)
- IGFN1 (immunoglobulin like and fibronectin type III domain containing 1)
- SPIRE1 (spire type actin nucleation factor 1)
- WWTR1 (WW domain containing transcription regulator 1)
- HDAC9 (histone deacetylase 9)
- HIVEP3 (HIVEP zinc finger 3)
- KLF7 (KLF transcription factor 7)
- ZEB1 (zinc finger E-box binding homeobox 1)
- PLXNA2 (plexin A2)
- PKM (pyruvate kinase M1/2)
- MPRIP (myosin phosphatase Rho interacting protein)
- SEPTIN9 (septin 9)
- PTPN14 (protein tyrosine phosphatase non-receptor type 14)
- AUTS2 (activator of transcription and developmental regulator AUTS2)
- NUP58 (nucleoporin 58)
- LAMC1 (laminin subunit gamma 1)
- SEMA5A (semaphorin 5A)
- TPM4 (tropomyosin 4)
- SORBS2 (sorbin and SH3 domain containing 2)
- EEF2 (eukaryotic translation elongation factor 2)
- HSP90AA1 (heat shock protein 90 alpha family class A member 1)
- IGF2BP2 (insulin like growth factor 2 mRNA binding protein 2)
- VMP1 (vacuole membrane protein 1)
- EGFR (epidermal growth factor receptor)
- NCKAP1 (NCK associated protein 1)
- GLIS3 (GLIS family zinc finger 3)
- LHFPL2 (LHFPL tetraspan subfamily member 2)
- ITPR3 (inositol 1,4,5-trisphosphate receptor type 3)
- KRT81 (keratin 81)
- CUX1 (cut like homeobox 1)
- DIRAS3 (DIRAS family GTPase 3)
- RASAL2 (RAS protein activator like 2)
- WAC (WW domain containing adaptor with coiled-coil)
- ITGA2 (integrin subunit alpha 2)
- CEP170 (centrosomal protein 170)
- NFE2L1 (NFE2 like bZIP transcription factor 1)
- SHB (SH2 domain containing adaptor protein B)
- IPO9 (importin 9)
- PICALM (phosphatidylinositol binding clathrin assembly protein)
- TNIP1 (TNFAIP3 interacting protein 1)
- APP (amyloid beta precursor protein)
- MCL1 (MCL1 apoptosis regulator, BCL2 family member)
- DGKG (diacylglycerol kinase gamma)
- AXL (AXL receptor tyrosine kinase)
- AGAP1 (ArfGAP with GTPase domain, ankyrin repeat and PH domain 1)
- ZNF638 (zinc finger protein 638)
- COL6A1 (collagen type VI alpha 1 chain)
- SRPK2 (SRSF protein kinase 2)
- PLEC (plectin)
- RAI14 (retinoic acid induced 14)
- SAMD4A (sterile alpha motif domain containing 4A)
- MED13L (mediator complex subunit 13L)
- HUWE1 (HECT, UBA and WWE domain containing E3 ubiquitin protein ligase 1)
- FCHSD2 (FCH and double SH3 domains 2)
- PRSS23 (serine protease 23)

Decreased expression (100):
HSPA5, GAPDH, MT2A, AKAP12, HSP90B1, VIM, UBC, SERPINE1, TMSB10, CANX, CSTB, AHNAK, LOX, SERPINE2, PTMA, MARCKS, S100A10, SQSTM1, TPT1, P4HA2, HLA-B, IFIH1, FTL, EIF1, POLR2A,
S100A6, MDM2, SOD2, IFIT3, ANXA2, STAT1, OGA, TMSB4X, SLC25A37, CAVIN1, IER3, RPLP1, LOXL2, IFI16, GNB4, B2M, COL8A1, ERC2, HLA-E, STC1, ADM, RPL23, TTC3, ELL2, HILPDA,
NFKBIZ, CD44, IFITM3, LMAN1, PDIA3, ZFP36L1, CCND1, ZNFX1, NUFIP2, BTG1, DLG1, IRF2BP2, COL1A2, RPL36, LOC112694756, RPL35A, PARP14, HLA-C, RPS5, TXNIP, WTAP, LGALS1, RPL34, KIAA1217, TM4SF1,
THBS2, TFPI, ANKIB1, MMP12, PDIA6, KDM5B, MXI1, MT1X, CERT1, RPS24, RPS6, CALM1, ATP1B1, TUBB, GNAS, ACBD3, BPTF, DNAJA1, FBXO11, RPL26, FAM107B, NEDD4, TMEM263, RPS19, RPL19
